Organism: Rattus norvegicus
Source: Enrichr library DrugMatrix
Set type: genes differentially expressed in rat or human cells and tissues after a compound
Resource: https://ntp.niehs.nih.gov/drugmatrix/

Up-regulated or higher (309):
Abca2, Abcb6, Abcf1, Acaa1b, Acadvl, Acsm2, Acta2, Acy1, Adh1c, Adss2, Agrn, Akr1a1, Alb, Alcam, Amfr, Ap2m1, Aph1a, Apoc1, Apoe, Apoo, Atp1b1, Atp2b1, Atp5f1a, Atp5f1c, Atp6v0b,
Atp6v0e2, Atp6v1c1, Azi2, Bcr, Bnip3l, Bpnt1, Brd2, Btf3, Calm3, Camk2n1, Cbs, Cbx6, Ccdc47, Ccl6, Cd74, Cdc5l, Cdhr5, Churc1, Cisd1, Cisd3, Clic5, Clk3, Clk4, Cln6, Clpx,
Cltrn, Cnot2, Cnppd1, Col2a1, Col4a1, Col6a3, Comt, Copa, Copb2, Cops4, Cotl1, Cox7a2l, Cox7b, Cpd, Cpt1a, Crb3, Ctdsp1, Ctsl, Cul3, Cx3cl1, Cxcl12, Cxxc5, Cyp2e1, Dao, Dcxr,
Ddc, Ddx1, Diaph1, Dnpep, Dpp4, Dpp7, Dram2, Dusp11, Dync1li2, Eef1b2, Egf, Eif2s1, Eif3g, Eif5, Eif5b-ps1, Emc3, Eml2, Entpd4, Epcam, Ephx2, Eps8l2, Erp29, Espn, Ethe1, Ezr,
Fahd1, Fam20c, Fbln5, Fbxo11, Fbxo9, Fmo1, Fuom, Furin, Fxyd2, Galnt11, Gars1, Gclc, Glul, Glyatl2, Gnb1, Grhpr, Grn, Gsta2, H1f0, Haao, Hand1, Hbs1l, Hipk2, Hk1, Hmgn1,
Hp, Hprt1, Hspa4, Hspe1, Iah1, Ibsp, Id3, Igfbp2, Igfbp3, Igfbp5, Immt, Ints14, Ip6k1, Irf2bpl, Jup, Kank1, Kgd4, Kifc1, Kmt5a, Kmt5c, Lage3, Lamp1, Larp4b, Ldha, Ldhb,
Lgals3bp, LOC100125365, LOC685548, LOC690109, Lrp2, Lrpap1, Ltbp4, Man2c1, Manba, Marchf6, Marcks, Mbd3, Mgll, Mgmt, Mif, Minpp1, Mmp9, Mogs, Mpc1, Mpnd, Mrpl16, Mrpl30, Mrpl41, Mrpl9, Mrps14,
Mrps25, Mrps7, Msl2, Msrb1, Mtarc2, Myo9b, Nap1l4, Ncln, Ncoa1, Ndufa5, Nf1, Nfib, Nherf1, Nid2, Nit1, Nlgn2, Nme2, Nop53, Nrep, Nsmaf, Nubp1, Oplah, Osgin1, Pan3, Pcbp4,
Pccb, Pdia3, Pfdn1, Pfdn5, Phldb1, Pitpnb, Pklr, Plcg1, Plpp2, Plpp3, Pnrc1, Prodh2, Prss8, Psmd6, PTHR1, Pts, Puf60, Pxmp4, Pyroxd2, Rab17, Rab6a, Rbis, Rbm39, Rbpms2, Rela,
Ren, RGD1563521, RGD1564906, Rhbdf1, Rhog, Rhot1, Rnf10, Rpl10a, Rpl12, Rpl23, Rpl39, Rpl6, Rps11, Rps17, Rps20, Rps3a, Rufy3, S100a16, Scoc, Scrn2, Secisbp2l, Septin4, Septin9, Serpina3c, Sert1,
Sf3b2, Sft2d2, Slc17a5, Slc19a1, Slc22a2, Slc25a36, Slc37a4, Slc3a1, Slc6a18, Slc6a8, Slc7a12, Slco2b1, Smad5, Sparc, Spats2, Sptbn1, Srrm2, Srsf5, St3gal6, Stx7, Swi5, Sypl1, Tbca, Tcp1, Thada,
Tle2, Tmem147, Tmem176a, Tmem80, Tmlhe, Tmpo, Tpcn1, Tpp1, Tpt1, Trappc1, Triobp, Tsc22d1, Tubb4b, Tubb5, Ube2z, Ubr5, Ubxn6, Uhrf2, Vapb, Vegfa, Vps29, Vps9d1, Washc3, Wbp2, Wdr18,
Wfdc2, Xpo7, Xylb, Ywhag, Zeb1, Zfand6, Zfp36l1, Zfp469, Zfp644

Down-regulated or lower (291):
Aadat, Acad8, Acadm, Auh, Ak3, Ak4, Akr1b1, Akr7a3, Aldh6a1, Apcs, Atp5mc1, Atp5mc2, Atp5mc3, Atp5mf, Atp5pb, Atp5po, Atp6ap2, Atp6v1a, Atp6v1f, Bcap31, Bckdhb, Bri3, Brk1, Bzw1, C13h1orf116,
C1qbp, Ca2, Canx, Cd48, Cd63, Cela1, Ces1c, Cfl1, Chchd3, Chpt1, Chtopl1, Clta, Cmbl, Cmpk1, Cndp1, Cnn3, Col4a5, Cox14, Cox5a, Cpeb4, Cpped1, Cryab, Crym, Cs, Csad,
Csrp1, Cstb, Cth, Ctsc, Ctsh, Cyb5a, Cycs, Defb1, Degs1, Depp1, Derl1, Dhtkd1, Dstn, Dusp3, Dusp7, Dynlt3, Echdc2, Echs1, Eci3, Ehd1, Eif3a, Eif4e, Emc10, Enpep, Ephx1,
Eps8, Etfb, Etnk1, Exosc4, Faap24, Fah, Fbp1, Fbxl5, Fh, Fmc1, Fmo3, Ftcd, Fth1, G6pc1, Gabarap, Galnt2, Gamt, Gatm, Gbe1, Gclm, Gfm1, Ggh, Gpbp1, Gpr21, Gsr,
Gsta3, Gstp1, Gstt3, Gtf2h5, Hadh, Hao2, Herpud1, Hibadh, HIST1H4B, Hmgb1, Hnmt, Hnrnpk, Hsbp1, Hspa8, Inhbe, Ipmk, Itgb1, Itm2c, Jkamp, Jtb, Jun, Kiaa1191, Krt7, Lactb2, Lamp2,
LOC103690178, LOC120102456, LOC302085, Ltap1, Lyplal1, Lyz2, Map4k3, Mat2b, Mcee, Mcrip2, Mdh2, Mgat4b, Mgp, Micos10, Mpst, Mrfap1, Mrpl18, Mrpl28, Mrpl53, Mrps33, Mtch2, Nat8f3, Naxe, Ndel1, Ndfip1,
Ndrg1, Ndufa10l1, Ndufb10, Ndufb11, Ndufb7, Ndufs2, Nit2, Nlrp6, Nme3, Npm1, Nr1d2, Nudt4, Odc1, Ostf1, Pabir1, Pah, Palm2akap2, Park7, Pawr, Pcbp1, Pcca, Pck1, Pecr, Pgam1, Pgrmc1,
Pgrmc2, Plekhb2, Plpbp, Pold4, Polr2g, Pon2, Popdc2, Ppp1r18, Ppp1r1a, Ppp2r1b, Prdx1, Prelid1, Prkar2a, Prph, Prps1, Psma1, Psmb3, Psmb4, Psmc2, Ptger3, Pttg1ip, Rab29, Rack1, Ran, Rbp1,
Rfk, RGD1561181, RGD1565157, Rida, Rnasek, Rnf5, Rpl35a, Rps19, Rps6, Rpsa, Rraga, Rrp7a, S100a4, Samm50, Scp2, Sdhb, Sdhd, Selenof, Selenop, Selenow, Sephs2, Serf2, Serp1, Sfrp2, Slc25a3,
Slc25a30, Slc27a2, Slc30a9, Slc4a4, Slco1a1, Smagp, Smim14, Smim7, Snrnp27, Snx3, Snx6, Sod1, Sod2, Son, Sorbs1, Spp1, Sptlc1, Stard10, Stard7, Stmp1, Sult1c2a, Dst, Sumo3, Tacr1, Tagln,
Tff3, Tfrc, Tgoln2, Timm13, Timm23, Tmbim6, Tmed2, Tmed7, Tmem128, Tmem134, Tmem14c, Tmem183a, Tmem223, Tmem252, Tmem256, Tmem50a, Tmem9b, Tnfsf12, Tns1, Tpm4, Trappc6a, Trim35, Trir, Tsc22d3, Tspan3,
Tuba1b, Uba2, Ube2b, Ufsp2, UGT1A6, Umod, Upb1, Uqcrc2, Uqcrh, Use1, Vdac3, Wdfy1, Wls, Wsb2, Zc3h15-ps3, Zfp354a

Gene set: Temafloxacin-1000 mg/kg in CMC-Rat-Kidney-1d
